CPC020 HA1E 6H-geldanamycin-10.0
Homo sapiens, Enrichr library LINCS L1000 Chem Pert

Set type: genes differentially expressed after treatment with a drug or compound
Resource: https://clue.io/

Up-regulated or higher (85):
- ADGRG1 (adhesion G protein-coupled receptor G1)
- AGPAT5 (1-acylglycerol-3-phosphate O-acyltransferase 5)
- APOE (apolipoprotein E)
- ARID5A (AT-rich interaction domain 5A)
- ASRGL1 (asparaginase and isoaspartyl peptidase 1)
- ATP11B (ATPase phospholipid transporting 11B (putative))
- ATP2C1 (ATPase secretory pathway Ca2+ transporting 1)
- ATP5MG (ATP synthase membrane subunit g)
- BBLN (bublin coiled coil protein)
- BSPRY (B-box and SPRY domain containing)
- C5 (complement C5)
- CAPN1 (calpain 1)
- CASP8 (caspase 8)
- CCDC144A (coiled-coil domain containing 144A)
- CCL25 (C-C motif chemokine ligand 25)
- CD3G (CD3 gamma subunit of T-cell receptor complex)
- CD4 (CD4 molecule)
- CDC42 (cell division cycle 42)
- CDHR1 (cadherin related family member 1)
- CENPC (centromere protein C)
- CNTN1 (contactin 1)
- COQ8B (coenzyme Q8B)
- CRISP3 (cysteine rich secretory protein 3)
- CRTAP (cartilage associated protein)
- CRTC3 (CREB regulated transcription coactivator 3)
- CRY2 (cryptochrome circadian regulator 2)
- CTBP2 (C-terminal binding protein 2)
- CYP1A2 (cytochrome P450 family 1 subfamily A member 2)
- CYP2W1 (cytochrome P450 family 2 subfamily W member 1)
- DBP (D-box binding PAR bZIP transcription factor)
- DDX19A (DEAD-box helicase 19A)
- DENR (density regulated re-initiation and release factor)
- DICER1 (dicer 1, ribonuclease III)
- DPF2 (double PHD fingers 2)
- DVL1 (dishevelled segment polarity protein 1)
- EML3 (EMAP like 3)
- ENSA (endosulfine alpha)
- EPS8 (EGFR pathway substrate 8, signaling adaptor)
- ERLIN1 (ER lipid raft associated 1)
- ETF1 (eukaryotic translation termination factor 1)
- GADD45A (growth arrest and DNA damage inducible alpha)
- HNRNPDL (heterogeneous nuclear ribonucleoprotein D like)
- HSP90B1 (heat shock protein 90 beta family member 1)
- HSPH1 (heat shock protein family H (Hsp110) member 1)
- IGHM (immunoglobulin heavy constant mu)
- IL16 (interleukin 16)
- JUN (Jun proto-oncogene, AP-1 transcription factor subunit)
- MBNL1 (muscleblind like splicing regulator 1)
- MELK (maternal embryonic leucine zipper kinase)
- MMP1 (matrix metallopeptidase 1)
- MNAT1 (MNAT1 component of CDK activating kinase)
- MVB12B (multivesicular body subunit 12B)
- NAXD (NAD(P)HX dehydratase)
- NPEPL1 (aminopeptidase like 1)
- NREP (neuronal regeneration related protein)
- OSER1 (oxidative stress responsive serine rich 1)
- OTOF (otoferlin)
- PHGDH (phosphoglycerate dehydrogenase)
- PKLR (pyruvate kinase L/R)
- PMP22 (peripheral myelin protein 22)
- POLD4 (DNA polymerase delta 4, accessory subunit)
- PRB1 (proline rich protein BstNI subfamily 1)
- PRKAG2 (protein kinase AMP-activated non-catalytic subunit gamma 2)
- PRNP (prion protein (Kanno blood group))
- PTK2B (protein tyrosine kinase 2 beta)
- PTMA (prothymosin alpha)
- RBMS1 (RNA binding motif single stranded interacting protein 1)
- REEP4 (receptor accessory protein 4)
- RPA1 (replication protein A1)
- RPA2 (replication protein A2)
- RREB1 (ras responsive element binding protein 1)
- SEC61A2 (SEC61 translocon subunit alpha 2)
- SIKE1 (suppressor of IKBKE 1)
- SNTB2 (syntrophin beta 2)
- SPINK2 (serine peptidase inhibitor Kazal type 2)
- STX1A (syntaxin 1A)
- TFDP1 (transcription factor Dp-1)
- TJAP1 (tight junction associated protein 1)
- TPI1 (triosephosphate isomerase 1)
- TPM1 (tropomyosin 1)
- UBE3B (ubiquitin protein ligase E3B)
- UGDH (UDP-glucose 6-dehydrogenase)
- VCAN (versican)
- VEGFA (vascular endothelial growth factor A)
- ZNF586 (zinc finger protein 586)

Down-regulated or lower (60):
ABCC3, ACOX1, ACSBG1, ADAMTS7, ADAR, ADD3, AHNAK, AMDHD2, AP1M2, APOOL, AQP1, ARID5B, ART3, ATP2C1, ATP6V1D, ATXN1, ATXN2L, AVIL, BABAM2, BCLAF1, BNC2, BTBD3, C11orf71, CALU, CARMIL1,
CCDC59, CCDC81, CDK2, DAG1, DCAF6, DKFZP434A062, DKK3, DNAJC9, DPT, DYNLL1, DYRK2, ELOC, EPB41L1, F11R, GORASP2, GTF2E2, HTR5A, KCTD14, KRT14, LEPR, NEU2, NMT1, NR3C1, NR3C2, PIN1P1,
PPID, PRCP, PRKAR1B, PSMD9, RAB3GAP2, SPAG7, SRCAP, SYK, TP53BP1, XBP1
